Gene set: PF-00875133-00-5923
Species: Homo sapiens
Database: Harmonizome dataset CMAP Signatures of Differentially Expressed Genes for Small Molecules
Set type: small molecule perturbation
Association: gene-small molecule associations by differential expression of gene following small molecule perturbation
Measurement: gene expression by microarray

Increased expression (100):
ACSL5 AGPAT2 APBB2 APOE ASIC1 BIRC3 BST2 C1R CACNA1H CACNB1 CLDN4 CREB1 CYP27A1 DAPK2 DLGAP4 DOCK3 DST DUSP13B DUSP4 DUSP6 ELOVL5 EPB41L1 ERAP1 ETV5 ETV6
FBRS FGF23 FGFR4 FRMD1 FSCN1 GID4 GMPR GNG3 HOXD1 HYAL3 IRF2BP1 KCNS1 KLK8 LRP4 LRRC40 MAFF MAPK8IP3 MAST2 MBOAT7 MEFV MERTK MRPS12 MT1H NKX2-5 P2RY11
PBX2 PCNX2 PDK2 PLAA PLCH1 PLEC PLPBP PPP2R3A PRAMEF12 PSG9 PTBP3 PTPRN2 RAB27B RABIF RANBP1 RARA RASGRP2 RUSC2 SAMD9 SCYL2 SECTM1 SEMA3F SERPINE2 SH3TC1 SLC35A2
SLC39A9 SLC5A2 SNAPC2 SND1-IT1 SOX9 SPRY4 SRPRA TADA2A TBX5 TEP1 TLR2 TMEM63A TNFRSF10C TOR1AIP1 TPP1 TUBG2 UBA6 VPS53 WDR25 WDR62 ZNF365 ZNF384 ZNF552 ZNF639 ZNF821

Decreased expression (99):
- ABCB4 (ATP binding cassette subfamily B member 4)
- ACTN4 (actinin alpha 4)
- ADM (adrenomedullin)
- AFDN-DT (AFDN divergent transcript)
- AGPAT3 (1-acylglycerol-3-phosphate O-acyltransferase 3)
- ALDH3A1 (aldehyde dehydrogenase 3 family member A1)
- ALOX15 (arachidonate 15-lipoxygenase)
- AMT (aminomethyltransferase)
- ATAT1 (alpha tubulin acetyltransferase 1)
- AVPR1B (arginine vasopressin receptor 1B)
- CALML5 (calmodulin like 5)
- CAPN5 (calpain 5)
- CBLIF (cobalamin binding intrinsic factor)
- CCL22 (C-C motif chemokine ligand 22)
- CDON (cell adhesion associated, oncogene regulated)
- CEP85 (centrosomal protein 85)
- CES3 (carboxylesterase 3)
- CFD (complement factor D)
- CKMT2 (creatine kinase, mitochondrial 2)
- COL16A1 (collagen type XVI alpha 1 chain)
- CPED1 (cadherin like and PC-esterase domain containing 1)
- CRYBB2P1 (crystallin beta B2 pseudogene 1)
- CSF1R (colony stimulating factor 1 receptor)
- CYP4F8 (cytochrome P450 family 4 subfamily F member 8)
- DLK1 (delta like non-canonical Notch ligand 1)
- DNALI1 (dynein axonemal light intermediate chain 1)
- DNASE1L3 (deoxyribonuclease 1L3)
- DNMT3A (DNA methyltransferase 3 alpha)
- DYSF (dysferlin)
- ELSPBP1 (epididymal sperm binding protein 1)
- EN2 (engrailed homeobox 2)
- F11 (coagulation factor XI)
- FBXL7 (F-box and leucine rich repeat protein 7)
- FGF4 (fibroblast growth factor 4)
- FHIT (fragile histidine triad diadenosine triphosphatase)
- FKBP1B (FKBP prolyl isomerase 1B)
- FLJ11710
- FRMPD1 (FERM and PDZ domain containing 1)
- GADD45G (growth arrest and DNA damage inducible gamma)
- GAL3ST4 (galactose-3-O-sulfotransferase 4)
- GAPDHS (glyceraldehyde-3-phosphate dehydrogenase, spermatogenic)
- GNG7 (G protein subunit gamma 7)
- HDAC11 (histone deacetylase 11)
- HOXA10 (homeobox A10)
- HS3ST3A1 (heparan sulfate-glucosamine 3-sulfotransferase 3A1)
- IGSF6 (immunoglobulin superfamily member 6)
- INCENP (inner centromere protein)
- INKA2 (inka box actin regulator 2)
- IRS4 (insulin receptor substrate 4)
- ITGAL (integrin subunit alpha L)
- KCNK12 (potassium two pore domain channel subfamily K member 12)
- KLK5 (kallikrein related peptidase 5)
- KLRG1 (killer cell lectin like receptor G1)
- LOC157562
- MAP4K2 (mitogen-activated protein kinase kinase kinase kinase 2)
- MFGE8 (milk fat globule EGF and factor V/VIII domain containing)
- MORN1 (MORN repeat containing 1)
- MPDU1 (mannose-P-dolichol utilization defect 1)
- MSI1 (musashi RNA binding protein 1)
- MYF5 (myogenic factor 5)
- NDOR1 (NADPH dependent diflavin oxidoreductase 1)
- NIPAL2 (NIPA like domain containing 2)
- NPFFR1 (neuropeptide FF receptor 1)
- NPIPB3 (nuclear pore complex interacting protein family member B3)
- ONECUT2 (one cut homeobox 2)
- OPRPN (opiorphin prepropeptide)
- OR7E47P (olfactory receptor family 7 subfamily E member 47 pseudogene)
- OVGP1 (oviductal glycoprotein 1)
- PACS1 (phosphofurin acidic cluster sorting protein 1)
- PADI1 (peptidyl arginine deiminase 1)
- PARPBP (PARP1 binding protein)
- PCDHB12 (protocadherin beta 12)
- PCDHGA8 (protocadherin gamma subfamily A, 8)
- PCDHGB5 (protocadherin gamma subfamily B, 5)
- PLA2G2A (phospholipase A2 group IIA)
- PNPLA3 (patatin like domain 3, 1-acylglycerol-3-phosphate O-acyltransferase)
- PRAMEF10 (PRAME family member 10)
- PRF1 (perforin 1)
- PRKCE (protein kinase C epsilon)
- PSG4 (pregnancy specific beta-1-glycoprotein 4)
- RAB30 (RAB30, member RAS oncogene family)
- RAB3IL1 (RAB3A interacting protein like 1)
- RCBTB2 (RCC1 and BTB domain containing protein 2)
- RNF126P1 (ring finger protein 126 pseudogene 1)
- S100A12 (S100 calcium binding protein A12)
- SCGB1A1 (secretoglobin family 1A member 1)
- SMPDL3B (sphingomyelin phosphodiesterase acid like 3B)
- SP1 (Sp1 transcription factor)
- STAG3L4 (STAG3 cohesin complex component like 4 (pseudogene))
- STON1 (stonin 1)
- TAS2R3 (taste 2 receptor member 3)
- TCTN2 (tectonic family member 2)
- THNSL2 (threonine synthase like 2)
- TMEM254 (transmembrane protein 254)
- TPK1 (thiamin pyrophosphokinase 1)
- WNT1 (Wnt family member 1)
- YIPF5 (Yip1 domain family member 5)
- YPEL1 (yippee like 1)
- ZBTB22 (zinc finger and BTB domain containing 22)
